Gene list: Messenger Mk2206 Dmso T47D GSE80591 1
Species: Homo sapiens
Database: Enrichr library RNAseq Automatic GEO Signatures Human
Study: GSE80591
Set type: genes differentially expressed between conditions of a GEO RNA-seq study

Up-regulated or higher (250):
MXD4, CTDSP2, EFNA1, INPP5K, YPEL3, HMGCS2, MYCL, SFXN2, SKAP2, ARMCX7P, RAB27B, CCDC85A, MIMS2, BRI3, MXI1, NATD1, ING4, EDN1, MGP, DDIT3, TMEM25, ZNF875, BMF, ABTB1, ZFP36L2,
SPIN3, APOBR, H2BC8, BAMBI, FTL, H4C8, KLHL24, AMOTL2, LIPH, GNPDA1, FEZ1, MR1, TRIL, CTSA, NR1D2, PHLDA1, RHOB, HSD17B1, GPNMB, STARD13, LGALS8, SATB1, SLC2A13, TPP1, MT-ND3,
SLC22A23, VPS41, NPC2, CRIM1, CCN2, FZD4, L3MBTL3, MBTD1, TMC4, SNX30, ARL4D, PIK3IP1, KDM7A, TCP11L2, PAPSS2, HMGCL, CRISPLD1, AGO4, MCEE, ARHGEF6, DENND3, MSX2, SLC2A10, EEF1A1, BHLHE40,
C1orf115, NABP1, FGFR2, KRT4, FMO5, NUPR1, RORC, FOXO4, WBP1L, VAV3, HILPDA, MAGED2, SMIM14, SLC40A1, SELENOP, MEF2D, EIF4B, ZNF736, GABARAPL1, NEBL, LYRM9, MAP6D1, TP53INP1, CTSF, ARSD,
NEK11, IL1R1, MAML2, SLC24A3, ARRDC3, CCNG2, PCMTD2, FBXO32, WWTR1, SAT1, RRAGB, STON1, H2AC25, WASHC2C, SLC7A8, RAB29, MAP1LC3B, ARHGAP15, SNX33, ABCG1, NIPAL3, RAB6C, CYP2T1P, KRT23, RETREG3,
TGFB2, SPTSSB, BCAS1, PCMTD1, PBX1, DEPTOR, RCAN1, HBP1, PXK, H1-2, GALC, RENBP, CYB5A, BLNK, KIAA0513, H2BC4, METRNL, KDM4B, CALCOCO1, SPINK13, EFNB3, KLK10, GRN, NEU1, SPEF2,
DCDC2, CLIC6, SYNPO, NR2F2, ATP8A1, GTF2IRD2B, ZNF397, GASK1B, PBXIP1, NPY1R, MTURN, ZNF552, BNIPL, HERPUD1, ERBB2, ADHFE1, BKGD, WASHC2A, LRIG1, CIMAP3, ORAI3, SWT1, CITED2, CDC42EP3, PFKFB3,
SAMD4A, DYRK1B, TRIM8, RRAGD, PPP3CA, ZNF740, STAT6, C2orf72, ZBED1, CEACAM6, PNRC1, MBNL2, BCL6, GADD45B, BTG1, AC097374.2, SOX13, PTPN21, RANBP3L, ZDHHC7, PPM1K, RND3, GNS, CCDC170, CREBRF,
DAB2, YPEL2, IQCN, EPAS1, ATG14, CD55, ARID5B, SYF2, YPEL5, ZFYVE1, PTGER4, KLF8, H2BC21, RTN2, RNF114, MARCHF8, H3C6, ERBB3, LAMTOR3, OSBPL9, TSPAN12, CTF1, BCAS3, NBR1, CUL4B,
H3C10, OLR1, EIF4A2, BACH1, NDRG1, PDPR, TMEM139, SNX10, CAPN2, PSAP, KLHDC2, IGFBP7, GNAQ, PINK1, LURAP1L, OPTN, CLU, ATOSA, IRS2, ETFBKMT, CYBRD1, H2AC6, PIP, TMEM45B, COMMD2

Down-regulated or lower (250):
GMPS, HASPIN, CIP2A, EXO1, NCAPH, SMC4, TRIP13, GINS1, JPT1, CDKN3, NUP210, MYBL2, PLK1, CENPN, TMEM97, KIF23, CDCA8, CBX2, CDCA4, RCC1, TICRR, CCNA2, DYNC2I2, TYMS, SDC1,
PHGDH, MYO19, DNA2, MCM10, PRC1, CLSPN, CDCA2, HMGB2, CDC6, TIMELESS, GPI, MCM8, CHAF1B, MCM5, TUBB, ARHGEF39, DIAPH1, CDC25A, SPDL1, ALYREF, ERCC6L, SGO1, LRRC59, FOXM1, ECT2,
PCNA, SPC24, CKAP2L, NOP56, SPC25, STIL, HELLS, RUMY1, RRM2, CHAF1A, DEPDC1B, TACC3, HSPD1, KIF2C, TCOF1, ARHGAP11A, CDCA5, SAPCD2, BRI3BP, NRM, GMNN, TPX2, NEK2, GINS4, TCF19,
PBK, ZWINT, ATAD2, BRCA1, BICDL1, ORC1, MCM7, TK1, RUMY4, CCNF, PSMD2, NECTIN1, SMC1A, POLA2, WDR62, RECQL4, FEN1, RFC5, KIFC1, ESCO2, DTL, TTF2, E2F2, NUSAP1, CDT1,
APOBEC3B, FANCI, PLCG1, CTPS1, NSD2, BIRC5, LDHA, CDK2, E2F7, SLC25A10, CIT, LMNB2, MCM6, OAS3, UBE2T, CEP55, PRR11, HJURP, CDK1, KIF20B, RACGAP1, ASF1B, CDKN2C, TUBB4B, NUP93,
PKMYT1, PHF19, GPRIN1, TOP2A, DHFRP1, PCLAF, MELK, KNTC1, LMNB1, CCNB1, SLC25A5, POLA1, NEMP1, CCT5, NCAPG, CDC25B, P2RY2, PFKP, RNASEH2A, TUBA1C, CENPO, KNL1, DIAPH3, FANCA, FANCD2,
SKA1, WDR76, DNMT1, KIF4A, RAD51, POLE, CENPE, INCENP, DONSON, NUF2, TEDC2, KIF18B, UHRF1, SLC7A5, MAD2L1, DCTPP1, TUBA1B, SHCBP1, SKA3, PSAT1, TUBB6, NASP, KIF22, DNAJC9, DHTKD1,
AURKB, POLQ, MTHFD1L, SACK1D, PPIF, SPAG5, SLC1A4, STIP1, MCM3, FIRRM, KIF14, HSPA8, CTD-2116N17.1, NME1, AURKA, C19orf48P, PTTG1, AEN, WDHD1, HNRNPAB, FAM111B, DLGAP5, RFC2, UBE2C, MCM2,
CCT6A, H2AX, EBP, RFWD3, ZNF367, ANLN, CENPI, SSRP1, H2AZ1, CCNB2, SMC2, SFN, KIF11, GINS2, FBXO5, NEURL1B, HSPH1, POC1A, NDC80, KIF15, ACAT2, ATAD5, KPNA2, KIF20A, E2F8,
RRM1, EZH2, MCM4, PNP, MTHFD1, TOMM40, TUBG1, SRSF2, E2F1, XRCC3, BARD1, URB2, CCND3, ESPL1, GTSE1, TMPO, BUB1, CDC20, CDC45, BUB1B, CKS1B, DDIAS, KNSTRN, NCAPG2, NCAPD3
